Organism: Homo sapiens
Source: Enrichr library LINCS L1000 Chem Pert
Set type: genes differentially expressed after treatment with a drug or compound
Resource: https://clue.io/

Up-regulated or higher (71):
- ABL1 (ABL proto-oncogene 1, non-receptor tyrosine kinase)
- ADRA1A (adrenoceptor alpha 1A)
- AKR1C2 (aldo-keto reductase family 1 member C2)
- APMAP (adipocyte plasma membrane associated protein)
- CA5BP1 (carbonic anhydrase 5B pseudogene 1)
- CCKBR (cholecystokinin B receptor)
- CCL17 (C-C motif chemokine ligand 17)
- CDC14B (cell division cycle 14B)
- CDKN2A (cyclin dependent kinase inhibitor 2A)
- CHRDL1 (chordin like 1)
- CLBA1 (clathrin binding box of aftiphilin containing 1)
- CLU (clusterin)
- CTBP2 (C-terminal binding protein 2)
- CYP2A7P1 (cytochrome P450 family 2 subfamily A member 7 pseudogene 1)
- DENND2D (DENN domain containing 2D)
- DNMT3L (DNA methyltransferase 3 like)
- DTNA (dystrobrevin alpha)
- DUSP22 (dual specificity phosphatase 22)
- EIF3J (eukaryotic translation initiation factor 3 subunit J)
- ENSA (endosulfine alpha)
- ETV2 (ETS variant transcription factor 2)
- FAM234B (family with sequence similarity 234 member B)
- GMFB (glia maturation factor beta)
- GOLGA1 (golgin A1)
- H2BC8 (H2B clustered histone 8)
- HAVCR1 (hepatitis A virus cellular receptor 1)
- HLA-DRA (major histocompatibility complex, class II, DR alpha)
- HMOX1 (heme oxygenase 1)
- HTR3A (5-hydroxytryptamine receptor 3A)
- HTR5A (5-hydroxytryptamine receptor 5A)
- HUNK (hormonally up-regulated Neu-associated kinase)
- ID3 (inhibitor of DNA binding 3)
- IDS (iduronate 2-sulfatase)
- IFNGR1 (interferon gamma receptor 1)
- IL16 (interleukin 16)
- ITGB2 (integrin subunit beta 2)
- ITGBL1 (integrin subunit beta like 1)
- ITPR1 (inositol 1,4,5-trisphosphate receptor type 1)
- KCTD7 (potassium channel tetramerization domain containing 7)
- L1CAM (L1 cell adhesion molecule)
- LAMB4 (laminin subunit beta 4)
- LOC145678
- MAB21L1 (mab-21 like 1)
- MIA2 (MIA SH3 domain ER export factor 2)
- MSX1 (msh homeobox 1)
- NFIB (nuclear factor I B)
- NPAS1 (neuronal PAS domain protein 1)
- PAGR1 (PAXIP1 associated glutamate rich protein 1)
- PLPBP (pyridoxal phosphate binding protein)
- PNP (purine nucleoside phosphorylase)
- PPFIBP1 (PPFIB scaffold protein 1)
- PPIA (peptidylprolyl isomerase A)
- PRR14 (proline rich 14)
- RASA1 (RAS p21 protein activator 1)
- TAF4 (TATA-box binding protein associated factor 4)
- TALDO1 (transaldolase 1)
- TBC1D1 (TBC1 domain family member 1)
- TCF20 (transcription factor 20)
- TMEM230 (transmembrane protein 230)
- TNFAIP8 (TNF alpha induced protein 8)
- UBR7 (ubiquitin protein ligase E3 component n-recognin 7)
- VIPAS39 (VPS33B interacting protein, apical-basolateral polarity regulator, spe-39 homolog)
- XRCC4 (X-ray repair cross complementing 4)
- ZNF629 (zinc finger protein 629)
- ZNF783 (zinc finger protein 783)
- ZNF787 (zinc finger protein 787)
- ZNF79 (zinc finger protein 79)
- ZNHIT2 (zinc finger HIT-type containing 2)
- ZNHIT3 (zinc finger HIT-type containing 3)
- ZNHIT6 (zinc finger HIT-type containing 6)
- ZRSR2 (zinc finger CCCH-type, RNA binding motif and serine/arginine rich 2)

Down-regulated or lower (50):
BCL2L10, CDHR1, FLNB, ERAP1, GABRQ, NOP14-AS1, APOE, YJU2, RAI14, GFER, RAB27A, TNIP1, CACFD1, ESS2, RAB31, DDX19A, RSRP1, PGRMC1, TXNL4B, SEC22B, APBB2, CFLAR, BAD, QTMAN, CIB2,
CISD1, NTRK2, ANXA11, CEBPE, FDFT1, CDV3, BTC, WNT6, BCAT1, CNN3, UBE3C, CDC14A, ARTN, FXYD5, FEZ2, CGGBP1, BRCA2, GABRR2, LSR, APOC4, CDC123, AASDHPPT, ASGR2, ERLIN1, STUB1

Set: CPC014 MCF7 24H-s1017-10.0
